Celecoxib Rofecoxib Chronically Il1Beta GSE95500 1
Mus musculus, Enrichr library RNAseq Automatic GEO Signatures Mouse

Study: GSE95500
Set type: genes differentially expressed between conditions of a GEO RNA-seq study

Up-regulated or higher (250):
Mrps5, Vma12, Mrpl49, Tlr1, Gnptab, Zdhhc24, Hnrnpr, Slc20a1, Rsad1, Itpa, Arfgef2, Ptger3, Ciapin1, Aknad1, Elk3, Tuba1b, Cd93, Tubb4b, Stard4, Ptrh2, Ptch1, Sned1, Grpel1, Zfp961, Ttyh3,
Tmem53, Adh7, Timm8a1, Yeats2, Tuba4a, Tmem81, Hecw2, Lep, Pms2, Evi2a, Nup205, Vsir, Cyp51, Cdkn2b, Arhgap29, Fam111a, Mrpl3, Ddx59, Dnase1, Ppp1r3b, Fubp1, Tmem9b, Wnt16, Rnf150, Prpf19,
Magix, Ccn5, Cox20, Ndufaf4, Cyb5b, Taf10, Lias, Tinf2, Mrtfb, Mrpl41, Myct1, Apln, Slc25a37, Utp20, Metrnl, Hmgb3, Gm14305, Mtx3, Tek, Ipo5, Fads1, Mfsd8, Kctd2, Camsap3, Mterf4,
Mpp1, Cox7a2, Dkc1, Clec9a, Marchf5, Coa8, Scd2, Nhlrc3, Clec1a, Bltp3a, Dpm1, Mettl9, Atpaf1, Shisa3, Arg1, Yars2, Blm, Igsf1, Nkx3-1, Skap2, Fdps, Nsun4, S100a13, Mix23, Mrpl27,
Slc25a5, Hinfp, Dctpp1, Polr3b, Tmem97, Trim44, Mrps18b, Socs5, Msr1, Mcts2, Clcn3, Idi1-ps1, Adamts7, Fzd6, Slc22a23, Cmtm4, Wdr77, Tmem102, Polr2h, Aplnr, Cxcl12, Trim16, Palmd, Ccl11, Lgi2,
Mtbp, Sephs1, Efna1, Lss, Egfl7, Exoc6, Tfrc, Mrps28, Rab3il1, AW011738, Abca7, Gtf2h5, Ackr3, Tfb2m, Megf9, Sqle, Eeig1, Umps, Ints14, Nat10, Cyb561d1, Sirpa, Farsb, St3gal4, Gfod1,
Msmo1, Atp5mj, Tmx2, Gm15387, Ndufaf7, Kpnb1, Fam174b, Hsd17b7, Polr3h, Acsl3, Septin4, Rasl11a, Uxt, Epm2aip1, B330016D10Rik, Kdm8, Gm13835, GM28285, Zfp445, Cav2, Uxs1, Tmem50b, Fgf7, Gmnn, Nme1,
Atp5mk, Gfm1, Spaca6, Mrc1, Idi1, Rala, Cyth4, Bpgm, Camk2g, Trub1, Trim68, Srxn1, Nelfcd, Commd2, Mrpl11, Kcns3, Mrps10, Insig1, Parp16, Ndrg1, Gm21451, Ctnnal1, Pole2, Nudt2, Kcne4,
Mgll, Bcap29, C1qbp, Lasp1, H2az1, Gapdh, Ciita, Snn, Rassf1, Tubb5, Nrp2, Ldlr, Phykpl, Mrpl22, Lmo4, Mapkapk3, Gpam, Clec14a, C3ar1, Maf, Sc5d, Trmt61a, Kctd11, Ccr5, Pcyt2,
Rasgrp3, Ino80c, BC025920, Arsi, Ddx39a, Arhgap18, Tnfsf13b, Dtx4, Vamp1, Gm13717, Kifc3, Cfap298, Ppp3ca, Trmt9b, Lmo2, Lpgat1, BC003965, Gm9958, Mtap, Nr2c2ap, Ttf2, D5Ertd579e, Mat2a, Qrsl1, Hmgcs1

Down-regulated or lower (250):
3425401B19Rik, 4921509O09Rik, 4930523C07Rik, A730049H05Rik, Abra, Ace, Acvrl1, Adam11, Adamtsl4, Aebp1, Aff1, Ammecr1, Aoc2, Ap4b1, App, Arl13b, Arl4d, Arrdc2, Dok1, Atp8b3, AW822252, Baiap2, Bcl2l1, Bcl6, Bgn,
Bicd1, Bmpr1b, Brsk1, Btg2, Cacng7, Calcoco1, Camta1, Capn2, Ccdc14, Ccdc71l, Ccnd3, Ccng2, Cdc25c, Cdkn1a, Cercam, Cfap43, Chek1, Chka, Chpf, Chst3, Clip3, Clstn1, Cnot4, Col18a1, Col1a2,
Col4a5, Col6a1, Cpne1, Cracdl, Cracr2b, Crebbp, Crybb3, Csdc2, Cyb561, Cyp2c70, Cyth3, Dclre1b, Ddit4, Ddx3y, Dlg4, Dusp1, Dzip1, Ecm1, Eef2, Eef2k, Eri3, Errfi1, Espnl, Fam107a, Fam222b,
Fbln5, Fgfrl1, Fgl2, Fhad1, Fignl1, Filip1, Fkbp5, Fmo6, Fscn2, Fzd9, Gm11225, Gm12792, Gm14667, Gm15304, Gm19131, Gm20768, Gm21064, Gm21292, Gm28035, Gm28330, Gm28956, Gm28969, Gm29013, Gm4034, Gp1bb,
Gramd1c, Gstm1, Gucd1, Has3, Haus3, Hectd2, Hip1r, Hipk1, Hmga1b, Hspb6, Hspb7, Hspb8, Ifi30, Iglon5, Inpp5a, Ip6k2, Iqgap3, Irf2bp2, Irs2, Itgb5, Kdm3b, Klf2, Klhl38, Lamb2, Lamc3,
Lats2, Lax1, Layn, Limd1, Lims1, Lmf2, Lmntd1, Loxl1, Loxl3, Lrrc58, Lrrc8a, Ltbp3, Lzts2, Mafg, Mapk1ip1, Mapre2, Mcur1, Mdga1, Med13, Men1, Mertk, Mfap4, Mfsd2b, Mill2, Mlxip,
Mmp17, Mmp23, Mn1, Mrgprf, Mt1, Mtfr2, Mthfd2, Mtus1, Mxd4, Mxra8, Myo1d, Naf1, Naglu, Ncam1, Noxo1, Npdc1, Npr2, Nptxr, Npy1r, Nucb1, Nxnl2, Mia, P2rx5, P3h3, Pcdh15,
Peli1, Pgr, Phf2, Phyhd1, Plxna2, Pofut2, Ppp1r12c, Prdm11, Prdm2, Prelp, Proser2, Ptgis, Rab11fip3, Ranbp9, Rasd1, Rgsl1, Rhbdd2, Rora, Rorb, Rundc1, Samd4b, Samhd1, Sec24a, Sesn3, Sfrp2,
Sgk1, Shroom3, Sin3b, Slc13a1, Slc25a33, Slc29a3, Slc45a3, Slc4a5, Slc7a6, Slc8a2, Smarcd3, Snta1, Sod3, Sorbs3, Sparc, Sphk1, Spry4, Spsb1, Stau1, Stc2, Sulf2, Sun2, Syngap1, Tead3, Tle1,
Tmem229b, Tmem263, Tmem65, Tmf1, Trafd1, Trp53inp1, Tsc22d4, Ttc17, Tulp1, Ubald2, Usp53, Vstm4, Vwce, Wasf2, Zbtb16, Zbtb20, Zdhhc1, Zdhhc23, Zfp268, Zfp46, Zfp628, Zfp697, Zfp811, Zfp946, Zfyve1
